Gene list: Vinylidene-Chloride
Species: Homo sapiens
Database: Enrichr library LINCS L1000 Chem Pert Consensus Sigs
Set type: genes differentially expressed after treatment with a drug or compound
Resource: https://maayanlab.cloud/sigcom-lincs/#/Download

Up-regulated or higher (247):
ACAT1, ACTA2, ADGRG2, ADH1C, ADK, ADM, ADO, AHNAK2, AK4, ANPEP, ANXA1, ANXA6, AOC1, AOX1, APEX1, AQP1, AQP3, ARHGEF9, ARL6IP5, ARMCX1, ASCL1, ATP5MG, AZU1, BBOX1, BCL2,
BCL6, BEX1, BHLHE41, BIRC3, BTG1, BTG3, C3, CA12, CA2, CALML4, CASP7, CCDC198, CCDC85B, CD200, CDC42EP3, CEACAM7, CHGB, CHI3L1, CLCA4, CLEC11A, COX4I1, COX5B, COX6B1, CPM, CRYAB,
CSRP2, CXCL14, CXCL2, CXCL8, CYB5A, DAD1, DDX10, DDX3Y, DEFB1, DLD, DNAJA1, DNAJC7, DPYD, E2F2, EDN3, EGR2, EIF1AY, EIF3H, EIF5A, ELANE, ERAP1, ERLIN1, EYA2, FABP7, FAM171A1,
FASTKD5, FGF1, FMO1, GABRP, GANAB, GATM, GJA1, GNAQ, GNAS, GPM6B, GPX3, GREM1, HACD2, HBB, HEY1, HIGD2A, HILPDA, HLA-C, HOPX, HOXB2, HSPA1A, HSPA8, HSPD1, ID1, ID3,
ID4, IFI44, IFI6, IFIT1, IFIT3, IFIT5, IFNGR1, IGF1, IGFBP6, IKBKE, KBTBD11, KDM5D, KRT1, KRT14, KRT5, LAMB1, LAPTM4B, LGALS3BP, LGALS9, LMO2, LOX, LTA4H, LY6E, LY75, MAL,
MARCKS, MATN2, MBD2, MFAP3L, MME, MMP1, MMP7, MPO, MRPL12, MRPS16, MXI1, NEFM, NETO2, NFASC, NFKBIA, NHERF1, NMB, NPR3, NPTX2, NPY1R, NTRK2, OLFM4, OLFML2A, OXA1L, PBLD,
PCLAF, PCYOX1, PDE8B, PDIA3, PDZD8, PDZK1, PECR, PELI1, PFKFB3, PGAM1, PI3, PIEZO2, PLAUR, PLCE1, PLLP, PLOD2, PLPBP, PLPP3, PMP2, PNMA8A, PODXL, POLE3, PPA1, PRKAG2, PRPF4,
PRRG4, PRTN3, PSAP, PSMA7, PTDSS1, PTEN, PTGER4, PTN, PTX3, RAB5IF, RAP2A, RARRES1, RBBP8, RBM34, RET, RETREG1, RGS4, RIDA, RIOK3, RMND1, RNASE2, RPL36AL, RPS4Y1, RSL1D1, RTN3,
S100A7, S100A9, SAR1A, SCAND1, SCD, SCG5, SCGB2A1, SCNN1A, SCPEP1, SCRG1, SDHD, SERPINA1, SERPINB5, SLC15A2, SLC17A6, SLC2A5, SLC37A4, SLC47A1, SLC4A4, SLPI, SNAP25, SPARC, SRGN, SSR3, STMN2,
TFCP2L1, TFPI, TFPI2, TFRC, THY1, TMEM255A, TMT1A, TNIP1, TOMM20, TRAPPC3, TRIM22, TSC22D3, TSPAN3, TXN, U2AF1, UCHL1, UFM1, UQCRB, UQCRC2, USP9Y, WFDC2, XPO7

Down-regulated or lower (245):
ABAT, ABHD6, ACADVL, ACTA1, ACTN2, AEBP1, AIM2, AKAP9, ALDH1A3, AMDHD2, AP2A2, APOD, ARG2, ARHGAP29, ASCC2, ASL, ASNS, AUTS2, AZGP1, BCHE, BIK, CBS, CCDC86, CCL8, CD163,
CDC25B, CDC42BPB, CHAC1, CHMP4A, CHN2, CKM, CLDN1, CNNM3, CNPY3, COG2, COLEC12, COMT, COPS7A, CRKL, CTSZ, CTTN, CUL7, CXCL13, CXCL9, CYB5R1, DAZAP1, DCBLD2, DES, DKK3, DLX2,
DNAAF5, DOCK4, DUSP6, EFHD2, EFNB2, ELL2, ENAH, ENO3, EPHA4, ERBB2, EREG, F13A1, FBN1, FGFR3, FIS1, FKBP10, FKBP11, FLNB, FLOT1, FPR3, FST, FUCA1, FYCO1, G3BP1, GATA6,
GDF15, GLRX, GNE, GPNMB, GTF2IRD1, GTF3C1, GTPBP1, HDC, HDHD5, HEPH, HIC2, HMGCS2, HNMT, IARS2, IGFBP2, IKZF1, IL33R, IQCE, JARID2, JCHAIN, JUP, KBTBD2, KCTD13, KDELR3, KLHL41,
KRT19, LAGE3, LAP3, LEF1, LSM5, LUC7L3, LUM, MAD1L1, MAGEA1, MAGEA11, MAGEA12, MAGEA3, MAGEA6, MAGEB2, MAGED1, MAMLD1, MAPK1, MAPKAPK5, MAST2, MB, MCUB, MED15, MELK, MINK1, MKNK1,
MLF2, MLXIP, MMP3, MRPL57, MRPS2, MT1M, MTA1, MYBPC1, MYBPC2, MYH2, MYL1, MYL2, MYO1D, MYO5A, MYO6, MYOT, NBPF10, NCOA1, NES, NFATC3, NINL, NKX3-1, NOP2, NPAS2, NXN,
OAZ3, ODC1, OSBPL10, PAEP, PCK2, PDE4DIP, PERP, PFKM, PGC, PHGDH, PHKA1, PILRB, PLEC, PLXNA1, PLXNB2, PLXNC1, PMEPA1, PMP22, PNKP, PNOC, POLR2A, PPP3CA, PRAME, PRR36, PRRC2A,
PSAT1, PXDC1, PYCARD, RAB38, RAB6A, REX1BD, RNASE1, RNASE6, RNF43, RPL10, RPS6KA5, RPS6KC1, RTN2, SCGB2A2, SCUBE2, SEC16A, SERPINF1, SFN, SH3BP4, SHC1, SHTN1, SIRT3, SLC16A6, SLC25A4, SLC38A2,
SLC7A11, SLC7A8, SLCO4A1, SLN, SMC1A, SNRNP70, SOX9, SPEN, SPOCK1, SRPX, SSX1, ST6GALNAC5, STIMATE, SVIL, SYNE1, TBC1D16, TBC1D9, TBX3, TFAP2A, TGFA, TIMM17B, TIMM22, TKTL1, TLR4, TMEM134,
TNFRSF21, TNNC2, TNNI2, TNNT1, TPD52, TRIB2, TRIB3, TSC22D2, TSPAN13, TSPAN7, TSPOAP1, TTN, TYMP, UBA1, UBR4, UNC13B, USP13, VSIG4, ZCCHC14, ZMYM2
